Organism: Rattus norvegicus
Source: Enrichr library DrugMatrix
Set type: genes differentially expressed in rat or human cells and tissues after a compound
Resource: https://ntp.niehs.nih.gov/drugmatrix/

Up-regulated or higher (318):
Abca2, Acly, Acss2, Acta2, Adnp, Agpat1, Agpat4, Aldh3a2, Aldoc, Alg2, Ank2, Ankrd13c, Apoa1, Apod, Arf5, Arhgap44, Asic3, Atp1a3, Atp1b1, Atp5f1a, Atp5f1c, Atp5f1d, Atp5mc1, Atp5mc3, Atp5mf,
Atp5pb, Atp5po, Atp6v1f, Atp6v1h, Axin1, Baat, Baz1b, Bcas1, Bex3, Brox, Bsg, Btf3, Bud31, C17h6orf62-ps1, C19h1orf198, C1qbp, Ca2, Calm2, Camta2, Cd63, Cdipt, Cfl1, Chpf, Churc1, Ckap5,
Cldn11, Clta, Clu, Cnksr2, Cnn3, Cnot10, Cnp, Col4a1, Cops6, Cops9, Cox14, Cox5a, Cryzl1, Csrp1, Cstb, Cxxc5, Dbndd2, Ddx1, Dennd5a, Dgcr6, Dmac1, Dync1li2, Dynll1, Dyrk2, Eef1b2,
Eif2s2, Eif5, Enpp2, Exosc4, F5, Fbxo2, Fbxo9, Fbxw5, Fez1, Fgfr2, Fn3k, Folr1, Foxa3, Fth1, Fxr2, Gabarap, Gabbr1, Galnt16, Gamt, Gng3, Gstp1, Hadhb, Hcfc1r1, Hectd1, Higd2a,
Hnrnpk, Hnrnpm, Hopx, Hspa5, Hspe1, Id3, Igfbp2, Igfbp5, Inpp5d, Ipo4, Iqsec2, Itih3, Itm2c, Kdelr1, Pnp, Kmt2b, Lamtor1, Lamtor2, Laptm4b, Ldhb, Lgi3, Limk1, LOC494529, LOC690109, Ltap1,
Luc7l2, Ly6h, Macrod1, Mag, Map1a, Map2k1, Map3k12, Marchf6, Marcksl1, Mast3, Mat2b, Mbd3, Mbp, Mdh1, Mfn2, Mgat3, Micos10, Mif, Miga2, Mmd2, Mobp, Mpnd, Mrps24, Mrps5, Msrb1,
Msx1, Mt3, Mtdh, Mvk, Mxd4, Napa, Napg, Ndufa3, Ndufa5, Ndufb11, Ndufb8, Ndufs2, Ndufs7, Nedd8, Nefm, Nek7, Nell1, Niban2, Nisch, Nlgn2, Nme1, Nme2, Nnat, Nomo1, Nop10,
Nptn, Nrbp2, Nrep, Nsmf, Ntmt1, Nxph3, Pabir1, Paqr6, Pcbp4, Pcsk1n, Pdlim4, Pecr, Pfdn1, Pfdn5, Pgam1, Pgk1, Phlda3, Phpt1, Pip4k2a, Pip5k1c, Pitpnb, Pkp4, Plaat3, Plekhb1, Plekhg5,
Pmp22, Polr2g, Pom121, Pon2, Popdc2, Ppp1r14a, Ppp1r3c, Prdx1, Prdx2, Psma4, Psmb4, Ptgds, Ptp4a3, Ptpn11, Rab6a, Rad23b, Rap1gap, Rdh14, RGD1561181, RGD1563521, RGD1564906, RGD1565157, Rhog, Rims1, Rmdn3,
Rnase4, Rnasek, Rnd2, Rnf112, Rpl23, Rpl32, Rpl35a, Rps10, Rps11, Rps17, Rps3a, Rps5, Rps7-ps20, Rps8, S100a16, Scn1a, Scn1b, Scn3b, Sctr, Sdhd, Sec11c, Selenom, Septin4, Serpini1, Slc12a2,
Slc12a5, Slc25a3, Slc38a2, Slc48a1, Slc4a2, Slc6a1, Slc6a18, Snapc2, Snrpel1, Snx5, Sod1, Son, Sorbs1, Sostdc1, Sparc, Sparcl1, Spetex2gl1, Srsf11, Stmn1, Stmn3, Suclg1, Svip, Synj1, Syt4, Tacr1,
Tagln, Tcf4, Tecpr1, Timm10, Timm13, Timm17a, Tmcc2, Tmem151a, Tmem50a, Tmem50b, Tmem59l, Tmt1a, Tpcn1, Tprg1l, Tpt1, Trappc1, Trappc2, Tsc22d1, Tsen34, Tstd3, Ttc1, Ttc19, Ttyh1, Ttyh3, Tuba1b,
Tubb4b, Txn1, Txnip, Ube2v2, Uchl1, Ugcg, Uqcrh, Use1, Usf2, Vmp1, Vps29, Vps51, Vsnl1, Wbp2, Ypel3, Zfp330, Zmat2, Zwint

Down-regulated or lower (282):
Rtl8a, Ubr7, Uso1, Plk2, Adam15, Chtopl1, Kdm5b, Ubl3, Btbd1, Sorbs2, Uqcrc2, Cadps2, Dst, Strn4, Unc5a, Kcnab1, Med1, Rbbp7, Alcam, Rtn4, Aqp4, Nploc4, Arhgap11a, Atp1a2, Adora3,
Pgrmc1, Grik5, Armcx2, Cnot9, HIAT1, Arcn1, Marcks, Pdia3, Npy, Gpm6b, Stmn2, Peli1, Impact, Wsb2, Gpr85, Pex2, Cdc50a, Rpl6, Ncdn, Anp32e, Zfhx4, Ptprj, Fam107a, Atrnl1, Rpl10,
Crym, Penk, PMF31, Slc25a36, Gpr88, Gpm6a, Stx1b, Cox7b, Ramp1, Anapc11, Rab26, Sae1, Cops4, Srsf5, Pcdha4, Negr1, Canx, Scoc, Arl2bp, Ppp2r1b, Sst, Pi4ka, Ubr5, Sptbn1, Spop,
Meg3, Hmga2, Fahd2a, Tceal9, Baiap2, Sugp2, Smim48, Nrsn1, Igsf11, Agrn, Coprs, Ddx24, Gars1, Tle5, Lmbrd1, Arl8b, Top1, Ints14, Adora2a, Chst2, Alas1, Pde4b, Pde10a, Ppp1r1b, Pkig,
Lbhd2, Ncald, Samm50, Glod5, Csde1, Mtcl1, Elmod1, Mgat4b, Gucy1a1, Gap43, Cept1, Tmem65, Elfn2, Atp6v1c1, Guk1, Fyttd1, Fkbp1a, Nudt16l1, Arhgef3, Nsf, Scn4a, Apoo, Ldhal1, Akap11, Prepl,
Park7, Pklr, Egr4, Kcna2, Usp5, Psmc2, Atp6ap2, Spag9, Cplx2, Ppp3ca, Tyro3, Gnao1, Babam2, Enc1, Isg20l1, Swi5, Smap2, Rtn1, Mob4, Myo9b, Oxr1, Mmp2, R3hdm1, Chmp5, Slc17a7,
Tspyl4, Mllt6, Ncoa3, Btbd10, Gnb1, Adora1, Vdac2, Fcf1, Cx3cl1, Entrep3, G3bp2, Dlgap4, Ddn, Scd2, Ptprn2, Klc2, Fam237a, Fbxo11, Sdcbp, Serp1, Hk1, Astn1, Tac1, Sccpdh, Calb1,
Cyp51, Ahdc1, Macir, Gsta2, Gnai1, Snw1, Bap1, Atp2b1, Atp6v1a, Map1b, Gpr37l1, Rps15, Armcx3, Plpp3, Cbln2, Cdh13, Cbx6, Ndufb10, Slc4a4, Klc1, Hspa8, Cavin3, Txndc12, Ube2l3, Retsat,
Cacna2d1, Ctbp1, Rybp, Selenop, Sncb, Ppp1r12c, Emc10, Cnpy3, Cox7a2l, Cpeb4, Stau2, Epha5, Tomm22, Bcas2, Smim7, St3gal5, Ankmy2, Pcbp1, Selenow, Fam76a, Trim2, Aff4, Trim32, Bcr, Dab2ip,
Tspan3, Dusp8, Phyhip, Cyb561, Ppp1cb, Mtpn, Mtmr6, Src, Tbce, Dlg1, Asic2, Nptxr, Fhl1, Ap2m1, Rpl12, Efnb3, Plp1, Wdr11, Ccn3, Prickle3, L1cam, Large1, Rgs4, Sert1, Rnf10,
Camk1, Nedd4l, Klf9, Adcy3, Kctd1, Syt5, Rps6, Tmem41a, Rbm39, Ccng1, Coa5, Camk2n1, Sumo3, Ndrg4, Mapk1, Hp1bp3, Ube2q1, Lrrc4b, Syt17, Pum2, Ibsp, Trim28, Dctn5, Cnrip1, Cabp1,
Slc25a4, Zeb1, Rasl10b, Gria2, Eif5b-ps1, Pld2, Thada

Gene list: Carbachol-15 mg/kg in Water-Rat-Brain-3d
